sorbic-acid
Homo sapiens, Harmonizome dataset LINCS L1000 CMAP Chemical Perturbation Consensus Signatures

Set type: small molecule perturbation
Association: gene-small molecule associations by differential expression of gene following small molecule perturbation
Measurement: gene expression by L1000 assay

Increased expression (2):
CHN1, NFATC4
